Perturbed factor: ESRRG (DataSet_01_173)
Organism: Homo sapiens
Source: KnockTF
Method: differential expression after knockdown or knockout of a transcription factor or cofactor; direction is not given

Most changed genes, in the source's order (500):
SLC7A11 CCL8 SLC5A3 SEMA7A DNAJC3 IL1B RNU6ATAC PLAC1 C1QB CD274 CD163 C1QC ZDHHC20 HSD17B1 SOD2 CCL20 TMEM119 SCARB2 CXCL10 RNASE1 RAI14 PAFAH1B2 LGALS14 REEP5 IFIT1
HSD11B2 CALM1 NSG1 CLDN1 RAB11A LARP4B MAOA ARFGEF2 GLDN FEM1B PAFAH1B1 RASSF3 CXCL5 MMP3 TAF13 MSC IL6 SLCO2B1 UGCG FHIP2A RALA GSE1 MBNL3 IRAK3 PGM2
RAB31 CLIP4 SIGLEC6 USP12 TMEM158 EGR2 MX1 VAV3 HSD11B1 SEMA6A HIPK3 RHOBTB3 AGPS HAMP ARL8B ETF1 MS4A6A LNPEP NACC2 FST HBB KSR1 SLC40A1 RIT1 SACK1B
GAL3ST4 RGL1 RAB10 EEA1 GSTA4 CCL24 PSG1 MAFB RCAN3 COL5A1 HNRNPA0 ISG15 ALDH1A1 DVL3 MS4A7 RNF114 SDC1 GLCE SLC30A2 LMTK2 OPTN PLAC8 IFI44L MREG DYNLL2
ATL3 FPR3 PCMTD1 TIAM1 RYBP MYLIP TMEM38B AKR1C4 EML4 RPL15 ABHD2 HOPX TSPAN9 NDFIP2 GNB1 MAP1LC3B BPGM VPS26A HMGCS1 ESRRG AKR1C3 YWHAB TM4SF19 RPL22 EDNRB
CCR7 TNKS EFCAB14 CIAO1 CCN2 MXD4 UCK2 VEZF1 RAC1 MAPK1 RNF217 ZFYVE26 UBTD2 UBL3 CD59 GFM1 SH3BGRL2 UBR3 FCGR1A LAMC1 CD47 HBA1 EMX2 POGLUT3 AK3
RBM25 UBE2N RAB3GAP2 RCOR3 LOC729082 PRRG1 HLA-DPA1 AZIN1 IFI44 PHLDA1 BCLAF1 GATA3 LY86 FAM91A1 SECISBP2L CDCA5 SPINK1 SVEP1 IFIT3 IL13RA1 B3GALNT2 PTGS2 SCD MMP9 CAMK2N1
CCL13 CNN3 MYOM1 SUMO3 APPBP2 TMED5 CADM1 SLC39A8 SHROOM4 ABCA1 IER3 PAK1 DAB2 TNFAIP1 MGAT4A SECISBP2 GK ARIH2 ANKRD40 NECTIN3 SLC30A7 CAMSAP2 HLA-DRA CEBPG LGALS13
MX2 MERTK LEPROTL1 IL6ST IGF2BP3 KAT2B CXCL1 UBE2J1 PRC1 ODC1 DCN OGFRL1 OSBPL8 APH1B TMEM106B TCP11L1 CYP19A1 GPC3 GARRE1 DNAJC15 ARIH1 NHLRC2 IFI27 MXD1 ALOX5
SLC19A3 RAB21 MSI2 PUM2 STK3 AEBP2 STX6 BMP6 LIMCH1 REEP3 NOCT PGRMC2 CSH2 AVL9 YPEL5 WASL SET RPS6KB1 UCHL1 GDF15 ALDH1A3 DYNC1LI2 AIF1 HES2 MMP1
CPD KYNU IL1A CXCL8 APLP2 TMEM9B TPM2 GIMAP4 PSG11 BNIP3L MRPS6 MTMR10 P3H2 LRRC32 FRMD4A CYBB COBLL1 HSPA5 WDR1 SLC11A2 CYP4V2 GSK3B ATP6AP2 ELK4 KLHL24
LIFR TPMT HLA-DQA1 NABP1 IGSF5 FLNB CYTH3 SBNO1 SLC41A2 AFF1 OLFML2B ADHFE1 CILK1 CBX5 HP1BP3 PBRM1 STAM IL13RA2 TNFAIP6 DAAM1 GSR GCLM PDXK HBA2 JUN
RBM47 DNAJC16 EPSTI1 PRRC1 RAB22A RASA1 ST13 TCP11L2 USP9X AOC1 SLC7A2 RAB3GAP1 CLIC5 IFITM2 MT2A MYO6 MME PCNP SLC20A2 GADD45A ME1 ITGAV CSF3R ZFR BET1
PTGR1 HMOX1 TBC1D9 MIR503HG INSIG1 SIK3 GCHFR NR2C2 MGC87042 KCTD12 APOO RAB7A ELOA HSBP1 PPP1CB CRH SAMD4A MFAP5 PLXDC2 ATL2 AZI2 HSPA13 CTSB NAMPT CHSY1
TPSAB1 RASGRP3 SERP1 PRG2 TPSB2 CIRSR XRCC5 DKC1 SLC38A1 SEPHS1 PSG7 SHROOM2 PHLDB2 MAGEA10 DCAF7 PAM ANKRD46 ZNF207 ABHD17C RSRC1 VGLL3 PTPN11 AMOT ANGPT2 EPAS1
GAPVD1 NDC1 RCN1 GNG12 WBP4 FNDC3B PLAC4 CHURC1 ATP13A3 NDFIP1 TENT2 CCL2 NCOA3 IFIT2 RSBN1 DDIT4 SOCS7 THRAP3 CHMP4B IFNAR1 BCAR4 UBE2A NAPG HAVCR2 INSIG2
LACTB2 FUCA1 TPP1 SRP9 SLC25A40 RASL11B CCSER2 PSTPIP2 PITPNA PSG8 EXOC2 A2M TIMP3 SPRED1 LHFPL2 ADA2 BNIP3 FOLR1 IFITM3 SNHG5 PBX3 AGA PMP22 LRRC1 TTC39C
HLA-DRB6 SLC44A2 LRPPRC FAM43A HBG1 PCNX1 RPS23 PIP4K2A RNGTT STAM2 CDYL RAB11FIP1 PRTG PDS5A RFTN1 CALM3 EGLN1 FEZ2 KAT6A SSR1 MPZL1 MKLN1 YAP1 RBM17 THBS1
CD46 PRDX6 ST3GAL4 GH1 MMP7 GNE ABRAXAS1 PDZD8 CSHL1 FAM13B PPM1D GMEB2 PSG9 SEC14L1 CRYBG1 BTF3L4 SELENOP APOBEC2 ERV3-1 ANGEL2 ZFAND5 TNFSF14 G6PD CSH1 TM4SF1
KLHL36 KPNA6 FERMT2 EPB41L4A-AS1 STRA6 ARID5B PHLDA2 NR4A2 DRAM1 FAM3C RNMT GNS MINDY3 STC2 AQP9 RNASE7 SIGLEC14 UFM1 SFT2D2 TBX3 VPS35 TAF15 AP3M1 CDKN1C SNAP29
